Organism: Homo sapiens
Source: Harmonizome dataset LINCS L1000 CMAP Chemical Perturbation Consensus Signatures
Set type: small molecule perturbation
Association: gene-small molecule associations by differential expression of gene following small molecule perturbation
Measurement: gene expression by L1000 assay

Increased expression (335):
TBC1D29P, MRPL12, NME1, U2AF2, ST3GAL4, ST7L, CIRBP, ARPC1B, LAX1, PNMA1, CCL21, PCDH12, FBXW10B, RAB8A, ALG3, ARPC4, UTP20, COLGALT1, TSR2, H2BC11, ARL6IP4, VASH1, PRDM8, UGCG, LAPTM4B,
SEC61A1, MILR1, PRAF2, TFPT, ESR2, MGST2, MYL9, EFNA2, HCN2, PRPF19, ULBP1, TMC7, ERCC1, KCNH6, MAPKAPK2, NDUFS6, SCAMP3, TUBA3D, OR3A2, GPKOW, CFAP70, ATP6AP1, SIGLEC8, AGBL5, PDSS2,
GLB1, LTBP4, MVP, OBP2A, TEX261, THNSL2, EYA4, FARS2, CHRNG, GZMM, GPR18, PLOD3, CSF3, H3-4, CCL19, SLC35B1, THBD, ATP13A1, SLC45A2, INSL3, POU3F4, PHB1, SLC1A7, SIRT2, BDNF,
TOP3A, ATP6V0E2, IKZF4, TSPAN4, ZBTB24, CTNNA3, SOCS3, FAM107A, CRYBB3, LAMC3, CPSF4, PEX10, EXOSC9, TRAT1, TSPAN14, CXCL14, FN3KRP, USF2, SERPINB6, RALY, RAB13, LZTFL1, CXCR3, GFER, PPIE,
UBE2S, GBA1LP, SEC14L3, FRS3, GPAA1, DDX50, ETFB, INSL6, REX1BD, SPI1, BST2, SNRNP40, HLTF, RNPS1, TOR3A, MLX, PCDH11X, PTPN6, PRMT1, BMP8B, RNF32, PTPA, PCDHGA1, PREX2, CAPNS1,
TSEN34, DCTN5, KLF15, IL24, LINC00588, MYDGF, IL1B, ARPC5L, CMA1, CNGB3, DSN1, NDUFB7, CCL27, TNFRSF13B, HSD17B3, ICOS, ALG8, KLHDC4, NAP1L4, PPM1G, PPP2R1A, TWF2, CES1P1, PARL, MZT2A,
EMD, NDUFC1, FGF21, SPATA20, CDKAL1, MEA1, STMN1, MMP27, SDHAP1, HIF1A, COPS6, CSRP2, LIF, GSC2, PKNOX2, LUZP2, BIRC5, PIGK, MAFF, CGREF1, ATP9A, HOXD12, NELFB, TNK1, PEBP1,
GBX2, ILRUN, SEPTIN9, SLC16A8, TSR3, CXCL2, SAP30BP, LSM4, GRTP1, VAMP3, CREBL2, NDRG2, CHRNB2, DMBT1, SNX17, EGLN2, MXRA7, DNAJB2, EML2, LAGE3, CD1A, SLF2, SLC2A8, CNPY4, CSNK1E,
FGF22, ATRAID, ADAMTS8, ATAD3A, TNFRSF1A, PVR, HNRNPUL1, TPD52L2, SMARCD2, SNW1, P3H4, MPP3, TRIT1, POLR2H, LDHC, EIF2B5, ACOT8, EXTL1, VPS4A, RBMS3, TMEM222, SUN2, ARF5, LAPTM4A, AGER,
NOCT, PSEN2, ADRA2A, CLCN5, GAA, SDC1, TECR, USP49, SCAMP2, NPM3, ABCF3, CHGA, HSPBP1, AMELY, NOVA2, IL6, TM4SF20, CYP26B1, DIABLO, BABAM2, SELPLG, C8orf33, PXMP2, C1QA, PFDN6,
HUNK, APOA4, NPVF, PRPS2, UBE2I, GLP2R, SYP, BICDL1, R3HCC1, ANXA7, RASSF8, TRAPPC4, HNRNPL, HLA-DRB6, S1PR4, HS3ST3B1, CHMP2A, PTTG3P, PTPRH, DNAJC4, POTEKP, NR4A1, ZNF783, TBL3, SLC39A1,
EXOSC1, CAMK1, TUBA4A, PMP22, NUDT1, FBL, PPP4R2, IER2, AAR2, DBP, BCKDHA, AQP6, RHOG, CCDC88A, TRIM3, TAGLN, VAV1, AP2M1, TUBA1A, TXLNA, CXCL13, ELOA2, SELENOW, SOX1, DBH,
C1S, PODXL2, TMSB4Y, BABAM1, CLEC3B, GPATCH3, TPM1, STAMBP, ABHD8, PRPF6, VIPR1, GABRA3, STAC, CCNA2, GRM4, CA11, CFDP1, TASL, CHKA, NRBP1, CD207, RTF2, FAM32A, IMPA1, MRAP,
TMEM115, HIRIP3, GATD3, ADGRF1, CDKN3, PTGFR, TRMU, HCFC1R1, TACR1, CLIC1

Decreased expression (278):
RPS23, RPL21, RPL23A, ETFA, RPL41, RPS18, RPL32, SDS, SNX27, STK25, GPATCH2L, IFT74, RPL27, EPHB4, ZC3H13, STK38L, RPS4X, USP25, PCNT, RPS3A, RPS10, RPL9, FRY, SLC35E2B, ANO3,
DNAJC16, RPL39, RPL37A, ZSCAN32, GLS2, KMO, TCTN1, STX17, ADGRE1, NAA35, JAK2, ADPRM, FNBP1, APBB3, DENND4A, RGS20, RPS15, ARID3A, ANKRD17, BRWD1, MAP2K4, RARS1, SULF1, CCL14, LTN1,
CEP350, ZNF529, KCNB1, SOS1, SPATA7, PRDM10, TRIM22, KIAA1549L, ELOVL2, KCNAB1, GPR88, KANK1, VPS54, ZNF141, ORM1, RPL30, PROSER1, CRYZL1, LAMA3, AP3B1, ZNF354A, ATRX, TRIP11, ZNF74, RNF44,
N4BP2L2, ZNF195, TLK1, PALMD, ETNPPL, CASK, GNA14, CYP2J2, EPM2A, FKBP15, ATXN1, REC8, BORA, ANKRA2, RPL7A, RAB23, RPS15A, TRAPPC10, RCL1, CLPX, RPL31, UPF3B, ZNF75D, ZFC3H1, LARGE1,
TRA2A, AGR2, IQGAP1, SCAMP1, IFT88, JADE3, PILRB, CNOT6, NSMAF, CNTNAP1, ZNF235, RBM41, ZNF107, MLLT3, CCNJ, MICU2, MTM1, SAA4, FMR1, CEP290, SRPK1, KLRG1, UPF2, ASB7, RPS27,
NIPBL, ELK4, RPL17, RPSA, CDK8, PEX1, CCR1, MICAL3, OPRK1, MCM3AP, PASK, WNK1, RABEP1, TESK2, STAM2, SCAF8, MCCC2, SCCPDH, CDC37L1, USP15, ATF7IP2, TMEM242, SOHLH2, MN1, SLC66A3,
RPGR, GNRH1, UBE2G1, PCID2, MPHOSPH8, TNFAIP1, PIAS1, CTSS, SQOR, CDK2, CAPN6, ZNF133, TFDP1, BAZ2A, GAD2, PDS5B, DUSP11, PARP8, FKTN, ZNF516, CAAP1, E2F5, SPP2, RPS7, RYR2,
NCF2, ANKRD26, KLHL9, PARP4, WDR19, KCTD20, ZBTB3, ZKSCAN1, KATNBL1, NUFIP1, LDAH, KRCC1, TSGA10, WASF3, TUBGCP4, ARHGAP32, GPR161, ITPR1, PSMA5, GABBR1, LONP2, BRCA2, TRAK1, ZNF215, FAF2,
MFAP5, HRH3, AQR, SKI, ARPP21, ZMYM2, TGS1, AKAP17A, RBM5, RTF1, MAN1A2, SLC35E1, RNF111, FOXC1, AKAP11, MTMR9, DELE1, LGR5, LIAS, KCNA4, DPY19L2P2, UNC93A, BBS7, ALB, ZNF250,
SETD6, AGPAT5, ACTL8, SIX6, MYCBP2, AFF1, KLHL3, TAT, ADAM22, TJP2, TOGARAM1, CEP55, VPS39, USP6NL, SIPA1L1, PTENP1, ZNF277, PKD1, NCAPD2, PGAP1, PSG2, RAB3GAP2, NUDT13, IREB2, HOXA11,
CAPN10, NAT2, FSCN1, GCLC, FGR, SLC2A10, HYOU1, EIF3E, SLC2A11, ARGLU1, EXOC2, PDHX, PRMT2, IPO13, RPS13, TESC, PIKFYVE, MYB, DIXDC1, ZBBX, ZNF273, RNF41, MAB21L4, NTSR2, SCAI,
SLC24A3, CDK13, RUFY2

Gene set: BRD-K85235446
